# MSC

Organism: Homo sapiens
Source: Harmonizome dataset CM4AI KOLF21J CRISPRi Gene Perturbation Atlas
Set type: gene perturbation
Association: gene-gene perturbation associations by differential expression of gene A following perturbation of gene B
Measurement: gene expression by RNA-seq

musculin. The protein encoded by this gene is a transcriptional repressor capable of binding an E-box element either as a homodimer or as a heterodimer with E2A in vitro. The encoded protein also forms heterodimers with E2A proteins in vivo. This protein is capable of inhibiting the transactivation capability of E47, an E2A protein, in mammalian cells. This gene is a downstream target of the B-cell receptor signal transduction pathway. [provided by RefSeq, Jul 2008] (NCBI Entrez Gene Database, 9242)

Increased expression (230):
SPDEF, UCP3, PNMA6F, VIT, CLEC4D, NR1I3, TPTE, FMR1NB, HLA-DQA1, CH25H, TMEM132D, LOXL4, TAS2R19, HBZ, PCDH8, BRINP3, PRSS54, OPRL1, LILRB3, ZNF705D, ITGAM, OTOF, UNC93A, PRSS38, PHOX2A,
CELF3, CA6, H2BW2, BIRC3, GPR101, PTGFR, GPR21, C19orf67, GYPB, PLAAT2, NEU4, CCN6, SIGLEC5, LILRB5, ANGPTL8, ARHGAP36, SLC25A20, GUCY2D, H3-7, HRG, CD180, LEP, NR4A3, SLC10A6, TPPP,
KLLN, PRDM13, TEX50, OXT, SPAAR, C1GALT1C1L, PNOC, DLX4, TSSK2, LRRC10B, ANXA2R, LRRC52, FCER2, RHCG, SPATA31C1, C1orf162, TLR9, C1QTNF9B, MYH13, SLC12A3, EXOC3L1, PTH, LRRC71, TINAG, OR7D2,
GATA1, IMPG2, C15orf62, TBX10, GAST, HPR, OR2AG1, H3-5, MYBPC3, PCDHGB3, HAO1, MILR1, ZNF662, UGT1A9, SCGB3A1, TXNDC2, BSND, GPR52, ELAVL4, PCDHA8, CFAP99, MYH7, CLDN5, ZNF705A, TMEM132E,
WDFY4, GOLGA6D, APOC2, NUTM2F, SLC7A4, POU2AF1, TTC9B, DRD5, IFITM5, CHRM4, CHI3L1, PICK1, CDHR5, HSPB9, CT55, IL17REL, SLC13A1, MORC1, CTAGE15, ZP1, OR9Q1, BTNL2, ARR3, CTAGE4, CHRFAM7A,
PPP1R14D, P2RX2, NLRP6, OTP, PASD1, CLEC2A, PLA2G5, ZPBP, CLEC2B, MB, GJC2, OR6B1, ANKRD30A, LY6G6C, ADCY4, GALNT5, TEX12, OR56B1, CLCA4, ZC3H12D, SULT1C3, TRIM7, GRAP2, DEFB135, TGM6,
GSC2, CAPSL, MZB1, PPCS, C17orf107, PSMD8, AASDHPPT, TANC1, BSX, KHDC3L, MXRA7, PAQR8, SHMT1, SUOX, CACNG4, STAT6, CPNE5, EML4, FAM199X, DHX37, DSCAML1, ZNF718, CCDC68, CYTL1, TTC7A,
ZNF429, ANK2, ANKRD17, TSG101, SGCD, IL23A, DEMA1, UBR2, C12orf56, B3GAT3, KCNN4, ASPSCR1, WNT8B, ITGB7, C19orf84, GABARAPL2, PROZ, ZPLD1, XKRX, BTAF1, HTR6, ASF1A, CAMKMT, REEP3, NKAIN1,
IPO8, RPL7L1, TCF25, EFHC2, VCL, DYM, PEX13, PIP4K2B, IRGQ, PKP2, CACTIN, CMTM6, COX7B, SPMIP3, PRR22, C10orf67, ABCA10, SCNN1D, E2F4, CHST15, TCEA2, F2RL1, NSUN4, GRK5, MED8,
IL3RA, RMI2, PLEKHA7, DHX57, CTNNA1

Decreased expression (102):
RPA4, ZBTB16, ALDH1A1, PLCXD3, HLA-DMB, ATN1, GABRP, PCDHA7, SLAIN1, TEX35, ADRA1B, TMEM176B, RAX, TOMM20L, GPR179, WNT5A, RRAD, TNS4, TNFRSF9, ITK, WNT11, RASA4, C11orf42, MUSTN1, OVOL3,
ADCY1, ALDH3B1, PRAM1, SHOC2, IL31RA, CFAP90, HEY1, LINC02798, ADH4, NIPSNAP2, MED30, IGSF6, IFT140, C6orf136, MAFB, ZNF600, NME5, PEX6, ZDHHC18, PCDHGA1, CD101, GPR37, MCMBP, CCT6B, FLRT3,
CIB2, TAC3, MYL10, EPHA5, DRICH1, SRRM5, KIF5C, EFHD1, ZNF19, WSCD2, PTGR3, DOC2A, ADPRH, MRPL58, CXCL1, HSPA8, PPTC7, EIF3L, CNTN3, MOG, CTSF, HES3, PLK5, PPP2R3B, ADAM12,
GK5, BANP, PITPNM2, APBB3, FOSL2, TMEM238L, SOX7, KIF18A, RBBP6, SH3BP5L, CBR1, SPINK2, H2BC17, EIF4G1, THEM4, NPTX1, TMEM126A, KIFBP, MELTF, BBS2, STX7, ZC3H7B, TMX4, MYH2, LSR,
EIF2B5, MRPS12
